Organism: Homo sapiens
Source: Enrichr library LINCS L1000 Chem Pert
Set type: genes differentially expressed after treatment with a drug or compound
Resource: https://clue.io/

Up-regulated or higher (97):
NALF2 ASB4 APBA1 BAP1 ARID5B ARSD IPO9 SLC3A2 PLXDC1 ARHGAP35 PHKB PLP1 COPZ2 UCP3 AURKA CA14 HEMK1 NPAS2 GSTZ1 CREB3L1 SLC22A1 PAX8 ABCA5 SMYD3 CEP104
DNAH6 UBQLN2 NCR1 RFPL2 PWP1 UTP14A PLXNA1 DMP1 UBE2C KIR3DL1 ATG9A SPAG7 PRX CD44 CHD8 CALU EPHX2 TAF6 KLHL9 APOE HUS1 PPP1R14B CLDN15 PTMA XPO7
INTS9 C1orf35 CACNA1I CDC14B ATXN10 CLDN7 ENPP1 EN1 CDC40 RBCK1 P2RY14 POLR2I AMDHD2 SIKE1 PTPN1 ID4 KIF5C ITGA10 RPL18 CYP51A1 ATP2B1 HDC ATP1A1 TM4SF1 SSTR3
PHGDH EDA2R PODXL ZNF148 ARHGAP33 ADRA1A IL16 RNASEH2A H4C4 AKAP8L HUNK RGS5 ADAMTS7 FSD1 NOS3 SUB1 AKAP13 APMAP HTR5A TAOK2 RFX1 GTF2E2

Down-regulated or lower (33):
RECK ARL3 ASGR1 CDHR1 NMT1 COPB2 FOXG1 PPP1R17 CLEC1B CENPM DFFB HSPA1A BRWD1 SLC27A3 EIF5B ATOX1 ACTL7A HOXD10 AURKA CDK5RAP3 LSM6 ADGRL2 ATXN7L1 FASTKD1 CTSD
EPHB1 ARHGAP35 ALDH1A3 OAZ2 ALDH9A1 RFX5 ALDOA TJP1

Set: CPC006 SNUC4 6H-bjm-ctd2-9-10.0
